Gene list: 7,8-Dihydroxyflavone
Species: Homo sapiens
Database: Enrichr library Proteomics Drug Atlas 2023
Set type: proteins whose abundance changes after treatment with a compound
Resource: https://www.nature.com/articles/s41587-022-01539-0

Up-regulated or higher (144):
RRM2, SUSD2, TTC17, ZNF28, CPA4, PPP1R14C, SDC4, RAP1GAP2, BCAR3, TSR2, ZNF776, COQ6, BRSK2, COQ3, PDP2, PLAUR, DOCK11, DNAL4, HRH1, CHDH, TPM2, PTMA, COL18A1, DUS4L, P4HA2,
ZNF395, B9D1, TSPAN5, TP53, PHLDA3, ZNF397, DCAKD, CCNE2, EPHA2, FOSL1, ZNF714, PPP1R14B, WSB1, DLST, AKAP6, PDCD4, PLOD2, KDM3A, PLAU, TFAP2C, BET1, TACSTD2, MISP3, ATP9B, TACC3,
GALNT14, GPRC5C, STMN1, DLAT, KLK6, RFX3, GREB1, NFATC2, CHST7, ZNF337, KMT2C, EIF4EBP1, VSNL1, KCNN4, S100A4, JAG1, ITGB4, TPM4, ACTL8, CPPED1, QTRT2, ABHD5, PLEKHA2, RNF146, WTAP,
SOX13, NMRAL1, FOXO1, PNPLA2, FBLIM1, ENO2, TFRC, NRBF2, IREB2, ZGRF1, SERPINE1, JUN, GCSH, FUT8, MFGE8, SLC1A1, EFHD2, P4HA1, RELCH, TNS4, MAP4K4, PECR, TLE1, VCAN, ACAD10,
DEGS1, TP73, TFR2, VSIG10, MANEA, COQ5, FN1, FKBP1A, B2M, TPM3, TRMT11, ZYX, VSIR, CCNE1, PDK1, LRRK1, NOTCH1, CCDC158, TNFRSF21, ENC1, EPN3, SDHAF4, CNPY3, PLOD1, HOXB4,
ADCK5, PEA15, COL12A1, HLA-B, KDM4B, RNF114, UBXN2A, IRS2, NIPA1, TFAP4, BPTF, JMJD8, CCDC9, OLFML3, KLHL17, TK1, PFKFB1, JPT1, MSRB2

Down-regulated or lower (145):
- SYTL3 (synaptotagmin like 3)
- METTL17 (methyltransferase like 17)
- NDUFV3 (NADH:ubiquinone oxidoreductase subunit V3)
- NDUFA7 (NADH:ubiquinone oxidoreductase subunit A7)
- ABHD4 (abhydrolase domain containing 4, N-acyl phospholipase B)
- SPTA1 (spectrin alpha, erythrocytic 1)
- PACRGL (parkin coregulated like)
- CYCS (cytochrome c, somatic)
- NDUFS7 (NADH:ubiquinone oxidoreductase core subunit S7)
- TDG (thymine DNA glycosylase)
- CYP51A1 (cytochrome P450 family 51 subfamily A member 1)
- DDX11 (DEAD/H-box helicase 11)
- ORC1 (origin recognition complex subunit 1)
- PSRC1 (proline and serine rich coiled-coil 1)
- KLHDC8B (kelch domain containing 8B)
- ZNF580 (zinc finger protein 580)
- ALPK1 (alpha kinase 1)
- AGPAT4 (1-acylglycerol-3-phosphate O-acyltransferase 4)
- ENTPD7 (ectonucleoside triphosphate diphosphohydrolase 7)
- PLD1 (phospholipase D1)
- ELP3 (elongator acetyltransferase complex subunit 3)
- POLD3 (DNA polymerase delta 3, accessory subunit)
- MOCS1 (molybdenum cofactor synthesis 1)
- CENPE (centromere protein E)
- FDFT1 (farnesyl-diphosphate farnesyltransferase 1)
- KMT5A (lysine methyltransferase 5A)
- FANCC (FA complementation group C)
- NDUFS3 (NADH:ubiquinone oxidoreductase core subunit S3)
- ASNSD1 (asparagine synthetase domain containing 1)
- RND3 (Rho family GTPase 3)
- NDUFS5 (NADH:ubiquinone oxidoreductase subunit S5)
- SMAD3 (SMAD family member 3)
- POLR3C (RNA polymerase III subunit C)
- C7 (complement C7)
- FKBPL (FKBP prolyl isomerase like)
- ZNF672 (zinc finger protein 672)
- DNAH12 (dynein axonemal heavy chain 12)
- GRK5 (G protein-coupled receptor kinase 5)
- B4GALT2 (beta-1,4-galactosyltransferase 2)
- CIAO3 (cytosolic iron-sulfur assembly component 3)
- FZD1 (frizzled class receptor 1)
- CHAC1 (ChaC glutathione specific gamma-glutamylcyclotransferase 1)
- SDHB (succinate dehydrogenase complex iron sulfur subunit B)
- MROH6 (maestro heat like repeat family member 6)
- TRIB3 (tribbles pseudokinase 3)
- POLR3G (RNA polymerase III subunit G)
- CYP1A1 (cytochrome P450 family 1 subfamily A member 1)
- FTH1 (ferritin heavy chain 1)
- N4BP2L2 (NEDD4 binding protein 2 like 2)
- SLC39A11 (solute carrier family 39 member 11)
- HECW1 (HECT, C2 and WW domain containing E3 ubiquitin protein ligase 1)
- CNTLN (centlein)
- LSM11 (LSM11, U7 small nuclear RNA associated)
- HMGCR (3-hydroxy-3-methylglutaryl-CoA reductase)
- SDHC (succinate dehydrogenase complex subunit C)
- TBC1D12 (TBC1 domain family member 12)
- POLE2 (DNA polymerase epsilon 2, accessory subunit)
- MNX1 (motor neuron and pancreas homeobox 1)
- IFRD1 (interferon related developmental regulator 1)
- LIAS (lipoic acid synthetase)
- NDUFV1 (NADH:ubiquinone oxidoreductase core subunit V1)
- NDUFS1 (NADH:ubiquinone oxidoreductase core subunit S1)
- IVNS1ABP (influenza virus NS1A binding protein)
- ARHGEF39 (Rho guanine nucleotide exchange factor 39)
- ASPM (assembly factor for spindle microtubules)
- ABRAXAS1 (abraxas 1, BRCA1 A complex subunit)
- CISD1 (CDGSH iron sulfur domain 1)
- TBC1D14 (TBC1 domain family member 14)
- ZNF57 (zinc finger protein 57)
- MRPS18C (mitochondrial ribosomal protein S18C)
- ABCE1 (ATP binding cassette subfamily E member 1)
- POLE (DNA polymerase epsilon, catalytic subunit)
- DPH1 (diphthamide biosynthesis 1)
- SUOX (sulfite oxidase)
- ADGRF1 (adhesion G protein-coupled receptor F1)
- ALDOA (aldolase, fructose-bisphosphate A)
- SLC43A2 (solute carrier family 43 member 2)
- NTHL1 (nth like DNA glycosylase 1)
- ZG16B (zymogen granule protein 16B)
- ELP2 (elongator acetyltransferase complex subunit 2)
- SLC7A11 (solute carrier family 7 member 11)
- TOR1AIP2 (torsin 1A interacting protein 2)
- NR1D2 (nuclear receptor subfamily 1 group D member 2)
- MSANTD4 (Myb/SANT DNA binding domain containing 4 with coiled-coils)
- NDUFA5 (NADH:ubiquinone oxidoreductase subunit A5)
- RRAGC (Ras related GTP binding C)
- TRAK2 (trafficking kinesin protein 2)
- ATF6 (activating transcription factor 6)
- ITGB8 (integrin subunit beta 8)
- CCN3 (cellular communication network factor 3)
- PRIM2 (DNA primase subunit 2)
- HMGCS1 (3-hydroxy-3-methylglutaryl-CoA synthase 1)
- MLH3 (mutL homolog 3)
- FECH (ferrochelatase)
- CISD3 (CDGSH iron sulfur domain 3)
- STC2 (stanniocalcin 2)
- NDUFA2 (NADH:ubiquinone oxidoreductase subunit A2)
- MT1F (metallothionein 1F)
- KIAA0513 (KIAA0513)
- UBL3 (ubiquitin like 3)
- CNTRL (centriolin)
- POLR3F (RNA polymerase III subunit F)
- SMOX (spermine oxidase)
- ETFDH (electron transfer flavoprotein dehydrogenase)
- NDUFA13 (NADH:ubiquinone oxidoreductase subunit A13)
- IFT22 (intraflagellar transport 22)
- TNFAIP3 (TNF alpha induced protein 3)
- ZNF354B (zinc finger protein 354B)
- FTL (ferritin light chain)
- MUTYH (mutY DNA glycosylase)
- CHRD (chordin)
- PIP (prolactin induced protein)
- MAK16 (MAK16 homolog)
- DUSP9 (dual specificity phosphatase 9)
- NDUFA12 (NADH:ubiquinone oxidoreductase subunit A12)
- DEPDC7 (DEP domain containing 7)
- ISCA1 (iron-sulfur cluster assembly 1)
- PPAT (phosphoribosyl pyrophosphate amidotransferase)
- ODC1 (ornithine decarboxylase 1)
- TICRR (TOPBP1 interacting checkpoint and replication regulator)
- RPE (ribulose-5-phosphate-3-epimerase)
- BTBD7 (BTB domain containing 7)
- GMCL1 (germ cell-less 1, spermatogenesis associated)
- GIN1 (gypsy retrotransposon integrase 1)
- ZNF518A (zinc finger protein 518A)
- ALKBH5 (alkB homolog 5, RNA demethylase)
- SDE2 (spliceosome associated SDE2)
- BHLHA15 (basic helix-loop-helix family member a15)
- POLD1 (DNA polymerase delta 1, catalytic subunit)
- DDX46 (DEAD-box helicase 46)
- NDUFS8 (NADH:ubiquinone oxidoreductase core subunit S8)
- FAM161A (FAM161 centrosomal protein A)
- VCF1 (VCP nuclear cofactor family member 1)
- CDK5RAP1 (CDK5RAP1 mitochondrial tRNA methylthiotransferase)
- KLHL23 (kelch like family member 23)
- ERVMER34-1 (endogenous retrovirus group MER34 member 1, envelope)
- HEMK2 (HemK methyltransferase 2, ETF1 glutamine and histone H4 lysine)
- NDUFV2 (NADH:ubiquinone oxidoreductase core subunit V2)
- ERCC2 (ERCC excision repair 2, TFIIH core complex helicase subunit)
- FDX1 (ferredoxin 1)
- HMCN1 (hemicentin 1)
- AKR1C3 (aldo-keto reductase family 1 member C3)
- NDUFS4 (NADH:ubiquinone oxidoreductase subunit S4)
- UQCRFS1 (ubiquinol-cytochrome c reductase, Rieske iron-sulfur polypeptide 1)
- RTEL1 (regulator of telomere elongation helicase 1)
